Organism: Mus musculus
Source: Enrichr library RNAseq Automatic GEO Signatures Mouse
Set type: genes differentially expressed between conditions of a GEO RNA-seq study

Up-regulated or higher (250):
Ctss, Slc7a2, Tes, Prkg2, Nfic, Dnm3, Zbed6, Clec5a, Retreg1, Lyz2, Tox, C1qtnf1, Myzap, Gm18529, Sorl1, Gm13370, Dhdh, Nid1, Cnn2, Slfn2, Unc80, Enpp2, Derl1, Lypd6, Sdk2,
Degs2, Col4a1, Iqgap1, Tuba1c, Raph1, Frmd4b, Rpl21-ps15, Hbb-bs, Aebp1, Lhfpl2, Camk2n1, Hspg2, Sfi1, Acta2, Nckap1l, Cavin2, Syne3, Spef1, Glis1, Tspan13, Pigz, Hecw2, Prrt3, Col1a1, Gm10240,
Sh3pxd2a, Chd9, Cyp39a1, Akap19, Ift46, Etl4, Pde4c, Gpr39, Stat1, Bcl2a1b, Plekha6, RP23-61O11.12, Cadm3, Adamts2, Pgm5, S100a6, Cdo1, Spr-ps1, Gpr65, Fxyd5, Ccl9, Mmrn2, Lypd1, Lox, Rtp4,
Rsad2, Slco2a1, Uap1l1, Gga2, Arhgap31, Irf9, Idua, Sema3e, Plin3, Arhgdib, Tnni2, Gm16523, Ncf1, Mterf3, Skil, Plek, Il1rap, Vdr, Ppfibp1, Tmem26, Sema4c, Kdr, Csf1r, Csmd3, Abcb4,
Gvin4, Atxn1, Scara3, Fstl4, Ehbp1l1, Rgs1, Erbb4, Gimap4, Gfra1, Hba-a2, C1qa, Arhgap15, Sec14l4, Pmp22, Bpgm, Erc2, Snx7, Crebrf, Col4a2, Phlda1, Chd3, Piezo2, Slc26a2, C1qc, Tram2,
Cybb, Esm1, Col27a1, Cdk18, Tec, Lgals3, Kcna1, Tmeff2, Adamts5, Mfsd6, Etv6, Fbn1, Cers4, Ptgs1, Rpsa-ps10, Col1a2, Gm45062, Cxcl16, Timp2, Prkcz, Pnpla3, Map6, Sirt2, Bscl2, Laptm5,
Sparc, Myo1c, Fcrl2, Padi2, Zbtb38, Vav1, Scara5, Clec4a2, Kif14, Lpgat1, Stox1, Tmem52b, C2cd5, Ccn3, Vcan, Col18a1, Slamf9, Rin2, Enpp1, Cpm, Becn1, Nalcn, Cacna1c, Snx30, Arrb1,
Sptb, Dct, Grid1, Klhl29, Txndc16, Fam110b, Plp1, H2-D1, Timm22, Trem2, Rgs4, Frrs1, Man2b1, Frzb, Mrc1, Cx3cr1, Des, Tnxb, Erp27, Nrp2, Megf11, H2-Eb1, Arvcf, Rora, Cthrc1,
Trim67, Slc60a2c, Ankrd39, Arsj, Gprin3, Col15a1, Ophn1, Mon1b, Fgd2, Gmfg, Rc3h2, Rit2, Ccl6, Gm14324, Gm28840, Tgfbi, Usp53, Sorcs3, Xirp2, Gm8050, Plekhm3, Emcn, Sh3kbp1, Ttn, Mgp,
St18, Fbln5, Zeb2, Tunar, Myh2, App, Neb, Pmepa1, Gabarapl1, Rep15, Gpnmb, Bgn, Alox5ap, Fmn1, Ankrd1, GM10478, Iigp1, Fmod, Rubcn, Ankrd44, Bicd1, Fchsd2, Ugdh, Zfp398, Basp1

Down-regulated or lower (250):
Dhx33, Naca, Pou3f4, Slc25a26, Atp5mc3, Vdac2, Cyc1, Hspe1, Sc5d, Oxnad1, Zic1, Hdhd2, Slc41a1, Cybrd1, Nfs1, Aco2, Tle4, Nipsnap2, Srp68, Srgap2, Tmem47, Ube2a, Nsdhl, Hspa8, Ccnd2,
mt-Atp8, Polr2f, Bmpr1b, Ndufa5, Arhgap29, Clic4, Cox7c-ps1, Uqcrfs1, Sdhb, Bex2, Polr1d, Bri3bp, Sf3b4, Snn, Mdh1, Inka2, Tmem11, Gm10175, Scap, Tspan3, Rhoq, Uqcrc1, Mrpl42, Camk2b, Chst7,
Mrps30, Rab31, Fads1, Nherf1, Mcl1, Igfbp4, Ndufs3, Gfm1, Syde1, Lama5, Calm2, Rps6ka6, Dynlt1b, Garem2, Cap2, Nudt4, mt-Atp6, Pbxip1, Atp5pb, mt-Nd1, Spry4, Rnf122, Snx3, Chchd4, Ddit4l,
Atp5mj, Igdcc4, Epdr1, Serpine2, Trap1, mt-Nd4, Cluh, Insig1, Atp5f1e, Arap2, Spsb4, Pdcd5, Suclg1, Fnbp1, Tmbim4, Nes, Cldnd1, Ndufb5, Pdha1, Slc6a11, Atp5f1b, Rprm, Mpc1, Slc25a11, Nme2,
Ndufs2, Ppp1r14b, Hmgcr, Coxfa4, Ntn4, Acadm, Cetn2, Itga6, Tfrc, Slc25a5, Cs, Slc25a18, Lratd1, Hat1, Dlat, Lasp1, Mcrip2, Glrx3, Iqgap2, Galnt17, Glrx, Dnajb5, 2810459M11Rik, Polr2m, Rfx4,
Prkab1, Atp5f1c, Kcnc1, Peg10, Kcnd3, Gabrg1, Gclm, Gng5, Nadk2, Atp5mk, Nptx1, Ndufb6, Mrps6, Rida, Rab26, Arhgap18, Sardh, Sall2, Tmem229a, Gm29216, 1110065P20Rik, Tmx2, Dusp5, Zwint, Ccdc136,
Adrb1, Mlc1, Timm23, Exosc9, Fam181b, Cdh4, Uqcrb, Gm4332, Adgrl2, Coq9, Igbp1, Fibp, Cox7a2l, Ier2, Ndufc2, Peg3, Txn1, Rab3b, Mamdc2, Cox7b, Sucla2, mt-Co2, Gm10053, Ppa2, Hspa9,
Leng1, Chrm3, Mrpl12, Hmgcs1, Rpl38, Mus81, Golm1, Cd81, Uqcrc2, Rpl3, Uqcr10, Slc1a3, Ier5l, Atp5pf, Dusp6, H2-T7, Mdh2, Cox8a, Fkbp3, Hrh1, Lrig1, Elovl5, AI593442, Atp5pd, Ndufa1,
Psd, Jam2, Impa2, Ndufa6, Mtmr11, Maea, Khdc4, Dlst, Myo6, Peg12, Fh1, Phkb, Tgif2, mt-Cytb, Spry2, Rgs20, Cct3, Got1, Rps27l, Daam1, Cox5a, Slc25a25, Jun, Gm42857, Thoc7,
Slc5a3, Rpl36al, Schip1, Igfbp2, Ndufs5, Vav3, Atp5f1a, Qdpr, Map2k1, Laptm4b, Fgf14, Lztr1, Prdx5, Cox7c, Tubb2a, Cox6a1, Idh3a, Pebp1, Oxr1, Trim9, Suclg2, Nrxn1, Nus1, Dbx2, Chchd2

Gene set: Tuberous Complex-Associated Depend Hyperactivation GSE109321 1
Study: GSE109321
